# LMNTD2

Organism: Homo sapiens
Source: Harmonizome dataset CM4AI KOLF21J CRISPRi Gene Perturbation Atlas
Set type: gene perturbation
Association: gene-gene perturbation associations by differential expression of gene A following perturbation of gene B
Measurement: gene expression by RNA-seq

lamin tail domain containing 2 (NCBI Entrez Gene Database, 256329)

Increased expression (235):
PTPN22, RAG2, RGS8, VSX2, CA5A, IER5L, BRINP3, GATA6, SYT15, AZIN2, LTC4S, KRT23, VWC2L, TCF21, KRTAP13-4, TBX22, GLB1L, USH1G, IL18R1, BCL6B, CD274, SLC46A3, GFRA3, SRL, GRXCR2,
SERPINA11, PDE6A, PARP3, ZNF491, VTN, FAM167A, SCG2, CPLX1, ZNF492, CXorf65, GJB5, PAX2, OLIG3, SPINK6, MMP28, MPL, PTGS1, CLEC14A, SP5, RNF39, ITIH6, CRH, KHDC3L, TMEM217, SLC22A13,
SSMEM1, LILRB3, MEI1, TAS2R1, C19orf67, ARSF, SUSD2, BHLHE40, ITIH2, ERLN, H2BC1, EIF2S3B, ERVW-1, YIPF7, ROPN1L, SLC2A9, TMPRSS7, FAM107A, CNGA4, GDF6, STING1, GPAT3, PNMA6F, SPEGNB, LRRC8C-DT,
LIPT2-AS1, CLTRN, SERTM2, CFAP73, IQCN, SPACA9, TCIM, FAM131C, PGA5, AKR1D1, NXPE2, CCDC17, MAP1LC3C, HDC, SLC22A11, ZIC4, AKAP3, MS4A6E, HNF4A, CATSPER3, NR1I3, C7, C3, CDSN, PRRT4,
KLRF1, SLC45A2, PDE1B, MYH15, NPNT, OR2AT4, PIGZ, FNDC8, AQP5, QNG1, GOLGA6B, GOLGA6C, SULT2A1, FAM177B, CCDC27, MCCD1, RUMY3, KLHL6, MAB21L3, HSD17B12, CTF1, TMEM132E, GNA15, KCNK2, HAMP,
SMKR1, RGS11, EDN3, CERKL, PCDH12, PPP1R14D, KLK7, EFCAB12, MSMP, MEIS1, CDC42EP5, TM4SF19, MEPE, ETV3L, TEX29, SRD5A2, RBBP8NL, MOS, SOSTDC1, MZB1, PHACTR3, ITGA10, TAAR1, SLC17A8, SIGLEC11,
SDS, TMEM31, FANCB, GOLGA8J, PCDHGB4, MT1M, PPP1R3G, RGPD5, TMEM45B, GRAP2, LYZL2, CHAD, LCP2, APOL3, CYP2C19, FGF16, CDH26, SHISA3, CLNK, HES2, CCDC83, NPR3, DCST1, VPREB3, SPINT4,
GPD1, NLRP4, CDC14C, IRX4, CHRM1, ACTR3C, PRSS55, PXT1, PLA2G4E, POTEI, TBPL2, CARD9, ANKRD33, H1-0, PLCXD3, NFASC, ATP13A2, SEC14L4, ZNF830, VRK3, FDX1, HTR1F, KCTD15, DDX19B, ITPRIP,
OPN3, DYNC1LI1, VIPAS39, PRPF40A, ENDOD1, SLC6A16, SNTN, C14orf39, SAMD14, ZNF3, TMEM63B, ZBTB24, AR, TTC19, ZMAT2, C10orf88, CLDN7, HSPD1, SMIM10L2A, OXCT2, SOX21, CD7, NAGA, TUBB2B, SYF2,
MRPL36, RBPMS2, IRF6, HSCB, MDP1, TAF13, TPMT, SON, MAGI3, SACK1A

Decreased expression (112):
ATP6V1G2, TTLL6, SPAG1, AK9, PPEF1, LINC02762, ST8SIA4, GRIN3A, POU5F2, OTOGL, SLC8A3, ASAH2, KPNA7, TSPAN10, SPHK1, VCX, GPX7, PIRT, TMEM196, CYP39A1, CLEC6A, FAM133A, TFEB, HMGCLL1, RAI2,
HEATR9, ZFP57, DRP2, COL11A2, TPGS2, FBP2, TEX19, CDHR2, FAIM2, ATP7A, EFCAB8, SMPD3, CHST5, SCUBE2, MKNK2, SF3B5, CLDN20, MAPK12, KDM7A, GNB3, ZCCHC17, COL18A1, PAGR1, ARHGEF16, DNAH9,
WDR25, PPP1R42, NIPBL, GTPBP1, GON4L, CHMP4B, FBXO17, ADH4, LAT, TBX19, LMTK2, STAU2, CYSRT1, CACNB3, SUN2, PDGFC, GLMN, ZBBX, ADAMTS17, PLAA, CFAP91, IQGAP1, PDE6B, KCNH5, CSNK1G2,
CSPG5, EDIL3, SPSB1, ZNF552, BLZF1, TRIP4, SIM1, TMEM179B, CFL2, RPRD1A, MOK, PRMT2IP, PPP2R5D, RAB3IP, THOC7, METTL16, RELB, CBS, KDM4A, POT1, MANSC1, SELENOI, OSTC, PPP1R14A, STIM1,
CCDC12, ARHGAP31, RUNDC1, TOGARAM2, AVL9, SLC25A15, OGFRL1, IAH1, GIT2, PDRG1, MED10, SLC25A30
